Genes Down-Regulated In HDACi-9b Treated PBMCs From Friedreich Ataxia Patients Vs Controls GSE30933
Homo sapiens, Enrichr library HDSigDB Human 2021

Study: GSE30933
Set type: gene signatures collected for Huntington's disease research
Resource: https://www.hdinhd.org/

Genes (968):
GBP1, MYL12A, PLPP1, GTPBP4, GYPC, NOB1, MT1X, DNAJB1, SPC25, PTK2, RAB10, CD55, PDCD10, DCTPP1, PRDM8, SNTA1, LEMD3, H4C5, PPP2R2B, ZBTB20, KIF4B, DLGAP5, ARHGAP32, MYBL2, MPC2,
CREBBP, TCAF2C, CWC25, HELLS, HJURP, LDHA, TPX2, PDCD7, NABP2, NFIX, SLC7A1, E2F1, PRF1, RRS1, AMY1C, DUSP8, AHRR, SEPTIN6, RBM15, ARID1A, ACAT2, DYRK1A, WEE1, BUB1B, SLC7A5,
CPNE1, GZMA, ZC3H12B, UQCRH, TNFRSF10D, RNASEH1, PYCR2, ATP5F1B, POLE2, RECQL, GGNBP2, SKA3, DOCK10, MCM6, UBE2J1, CHAMP1, NETO2, GYPB, SLC35D4, HIPK2, ANKFY1, CSNK1G3, PDE4D, RAD51C, RDH10,
LIMA1, GPR171, GEMIN2, USP1, CDCA5, CLASP1, TRIM38, DUSP4, CDC20, MTRFR, ZNF346, MYB, MEF2D, CLINT1, TRAPPC2, TRIM37, AKAP13, H4C2, ANXA2R, ARHGAP12, FBXO2, TGIF2, CCDC59, NFKBIA, SDE2,
MAP3K9, PSAT1, IL12A, FOXM1, RNF145, HSP90AB3P, TPR, ALKBH3, MAST4, TOP2A, CCNB1IP1, AMY2A, USP9X, DTL, TCL1A, KLF12, OIP5, MARS1, TFB2M, SPDL1, RNF216, PIM1, TMEM106C, DSCC1, HTT,
PPAT, LTA, FAAP20, INPP4B, LMBRD1, PHF2, ZXDA, YWHAQ, WIPF2, TBX4, TIPRL, RPS7, EIF4A2, ZNF800, POLR2D, TNFRSF9, PTTG1, ITPR1, F5, NOP16, CCDC102A, STIM2, RCL1, DENR, TAF8,
GPX7, NUSAP1, TAPBP, SMC1A, DRC4, PSME1, LRIG1, YPEL5, ASNS, CCDC120, BCCIP, MAP3K7, ASXL2, MARCHF6, WDR12, SYNCRIP, DHX33, SNX29P2, PSMB9, MDM4, SLC35F2, PRICKLE1, SDHA, EBF1, SNX29,
NAP1L3, PPA1, HDDC2, DEK, CHD8, MKI67, MOCS3, CKS1B, RPS6KB1, LDLR, RRM2, GBP3, MAGEE2, ORC1, SIGLEC6, ATP23, STAT1, NOL7, POLR1B, RRAGA, EIF5A2, ARIH2, CIP2A, MYCN, KIF23,
KCTD20, APOL3, RPP40, RPL37A, CCR7, RECK, TSPYL1, STMN1, SYT15, BRWD1, CEACAM6, SLC5A3, NMNAT3, H2AX, GYPA, CEACAM5, ZNF106, PRC1, PTPRK, GNPNAT1, UCHL5, UQCRHL, TMEM97, MEOX1, PUS7,
LCN12, ELAVL1, PSMD11, CDC50B, TRNT1, H4C8, PI4K2B, TTPAL, ACTN1, RRM1, PRDM1, FAM13B, GOT2, ZC3H12A, HES5, POLR2C, SYNE2, INO80D, HSP90AB1, BBX, MKLN1, KIF15, TSHZ2, BIN2, CTNNAL1,
LTV1, INTS6, SREBF1, H4C14, PTTG3P, MORC4, CCL28, ST8SIA1, TIMM17A, ERH, USP32, RORA, CD28, TMEM200A, PMPCB, TARS1, CLIC6, CEP20, PSIP1, ZC3HAV1, NPTX1, PLK1, EIF4G1, ODC1, SPTAN1,
MSL3, HMMR, UHRF1, MRPS6, SFMBT2, EXO1, GOLPH3L, INSL3, RFC5, MAN2A1, PTBP3, TOMM20, FKBP5, GFI1, GRM2, FAM107B, SLAMF1, PSG3, IL2RA, TFAM, ASF1B, TAF15, TENT5C, APOL4, TSPYL6,
ADPRM, AIP, GMCL1, CTSW, DNAJC14, CDK5RAP2, SLC27A2, CCAR2, DCUN1D5, TNFRSF10B, ASCC1, NCAM1, ABT1, ZNHIT3, TRAM1, PAIP2, PCLAF, ST6GALNAC6, ICAM2, H4C13, PLD6, E2F5, DIAPH1, SH2D2A, POGK,
STIP1, TFRC, PKMYT1, ICOS, OXCT1, NCAPG, CCDC71, SFXN2, SGPP1, ATP2C1, SRSF6, KLF2, RPS23, KIF4A, TNPO1, FXR1, SUPT6H, ARID5B, HSPA14, NOP58, RPS6KA5, SRP14, HPDL, HSPA8, DCK,
MRPL11, ANXA11, GIMAP7, COX10, MED12, TCF3, CASD1, ASB7, SACK1D, GTF2F1, SAPCD2, NME2P1, CD79A, CKAP2L, HELZ, CHEK1, ZZZ3, ZBTB32, TTC19, SPAG5, UBE2C, COMMD3-BMI1, RAD51, PDGFRB, RRP15,
LIF, JAM3, RAD23B, RIOX1, LARP1B, CCNF, KDM2A, CHD3, ST6GALNAC4, SERPINE2, PRKCQ, H4C11, PDF, SREBF2, MRPL49, ARHGAP15, STRBP, PAN3, ABLIM1, CDCA2, LYSMD2, GYPE, POLR2B, PTMA, AHCTF1,
CDT1, FBXO5, CD3E, NUFIP2, S1PR4, PPHLN1, MCM4, TROAP, ZCCHC7, SLC38A1, BIRC3, VCP, FOXP1, PSG7, HBB, PRMT1, GIMAP4, ENPP4, TAF5L, BMI1, SLCO4A1, SRSF3, MFHAS1, NCAPD3, CCNA2,
ASB1, GPN1, SRPK1, POLR3A, PGM1, ORAI2, PSMA3, LCOR, GIMAP5, DOK4, VEZF1, STAMBPL1, TNFRSF17, LYRM4, MMADHC, RELB, HASPIN, SETSIP, PHF19, MATR3, ZNF22, CCND2, PHF20, MRPS33, GNG8,
CD247, EIF4EBP2, AGGF1, GBP2, TIFA, PHF21A, NIP7, PAICS, MXRA7, ATP1A1, DTYMK, FCRL3, H4C4, DENND5B, GINS3, TBPL1, PRG4, PDCD5, CDC45, TMX2, CEACAM1, SELL, CNN3, DDX47, POLD2,
CENPA, POU2AF1, E2F2, CCNY, CDC123, FOXO1, PARPBP, SELENOH, CCND1, PSG1, BRIX1, MAP4, FEN1, PPP1CC, MARCHF7, MELK, APOL1, ACSM3, DTNBP1, HSPH1, TOMM22, PRIM1, VDAC2, CCNH, SNURF,
NELFA, CEP70, UBE2D3, OTUD4, LINS1, DACT1, UBAP2, BCL11A, TK1, TIPIN, RPUSD4, STAG2, ATAD2, RAB29, HSPA9, CDC25A, GZMB, FCRL2, RFC3, UBR5, SMARCC1, SDR16C5, LSM5, BTG1, FCRL5,
PDE3B, AMY1B, ZNF507, SLC1A5, CEP350, GNAS, VCPIP1, HINT1, MYH9, TCF7, PCNP, ETS1, SF3A1, HERC1, MTHFD2L, PTTG2, METTL16, RPL34, EID1, HYAL3, USP6, TIMD4, WDR77, KLHL34, PRDX2,
TMEM88, ETFDH, HOXB4, CERK, IL2RB, NCK2, PRRC2A, SRSF2, CHAF1B, CD82, MYCBP2, SGO1, PCF11, DAAM1, RAB3GAP1, ADNP2, SKA1, SLFN11, H4C3, FHL2, UGGT1, HSP90AA4P, FBLN7, METTL4, RCC1,
WDR36, PRKCE, JCHAIN, SET, BANK1, TAOK1, ARL6IP1, CD33, CAMK2G, GORAB, TRRAP, FAM216A, MCM2, NDFIP2, NT5DC1, CCNI, ALDH5A1, NUP160, ASCC3, KAT6B, POC1A, SS18L2, COL6A3, DYNLT2B, RUVBL1,
H4C1, TYMS, TTK, BAZ1A, SUZ12, ZHX2, DDX19A, EXOSC6, SRF, UBE2G1, AKIRIN1, LEF1, CHERP, CD8A, NDC1, FZD3, BIRC6, GRPEL2, CMSS1, OCIAD2, CENPM, SLC26A6, CDK1, ANXA6, EXPH5,
UNG, EDAR, CD44, FAM171A1, EPG5, SFXN1, IL17RB, STK39, RAPGEF6, FKBP11, AGO2, PDPR, CDCA8, CAV3, CTPS1, PSG9, MRTO4, BUB1, TRIM69, MED4, DLST, SZRD1, CGGBP1, RNF144A, PYCR1,
POGLUT3, HBD, RAB2B, GMCL2, YARS1, NXT1, PRRC2C, H4C6, CNOT1, LMO7, CSDE1, SENP6, CAPZA1, PSG6, CKAP4, ZBTB10, EIF3I, NAP1L1, MSN, EEF2, CCNB2, ITGB3BP, TENT4B, THNSL1, LTB,
MAP4K5, ARHGEF3, SNRPN, CDKN3, KIF2C, RPAP2, GALR2, RAD54L, LYST, MRPS10, CCNL2, KHDRBS1, EBNA1BP2, HDAC1, EPC1, E2F7, MAD2L1, PPP2R2A, FEZ1, KIF11, KDM3B, RAB5B, ARAP2, CXCR4, RUNX3,
AURKB, POLE3, ZMYM2, DKC1, SNRK, TAF4, TNFRSF10A, NAE1, NDUFA5, DOCK9, DDX10, MYO1B, AMY2B, GATAD2B, TRAIP, STIL, CLNS1A, NUP205, ELP2, FBXO7, GPR132, TNFRSF10C, LONRF1, CD70, POLQ,
DDIT4, TGFBR3, SERBP1, RPL22, TSPAN5, MAPK1, ARHGAP11A, EZH2, SLC25A36, CXCR5, MT2A, MSH6, LANCL1, CIT, CDK13, KMT2A, LPIN1, EML4, CENPF, MFSD6, RPL37AP8, PDCD2L, SDAD1, DDIAS, MTHFD1L,
FBXW7, SLC39A14, BRD4, CEP55, DUSP12, H4C16, ABCE1, NUAK2, DARS1, CDK14, CEACAM7, KANSL1, KAT6A, PSMA2, MCM10, OXR1, SMG1, UBXN2A, AMY1A, CDCA7, SEL1L3, VCAM1, MOAP1, TNPO3, FBXO21,
LYPLA1, RHOF, CDCA3, CHD7, TSR1, METTL5, LIN9, STN1, FLNB, DYNC2I2, GIPC1, DUSP14, EFHB, MYH10, THAP12, NET1, CCT4, LARGE1, KIF20A, RPLP1, MTF1, POGLUT1, PBK, SEMA4D, PIM2,
PSG4, MAT2B, FRMD3, TRIP13, FCMR, EBPL, SPRY2, SMC4, NME1-NME2, GLO1, COQ10B, RMND5A, RBM22, RAB22A, FASTKD5, PLAC8, TP53, USP13, MARCHF3, TWNK, CYLD, RECQL4, ANK3, SLFN13, KRT10,
MFF, PPP1R16B, SLC9A8, MED27, MRPL12, RSBN1, GZMH, KIF14, ZNF641, CHMP7, KIF2A, VBP1, SSRP1, VMA21, TCAF2, RPRD2, CENPE, EP400, PITPNC1, IARS1, CDK6, KBTBD11, MYL12B, RBMX, CCT8,
ZFP37, MRPL3, CDK12, RPL27A, CPNE3, HNRNPU, SYT15B, BLOC1S5, TRIM44, CENPN, DNAJC9, PTRHD1, ZCCHC14, ZNF24, TATDN1, EEF1E1, DTX1, MTX3, SCAF4, HNRNPR, SEC62, MAL, EIF3J, GINS2, ITCH,
DAZAP2, PLK4, NME2, RADX, CCNE1, COBLL1, IFT38, NFKBIZ, ELAPOR2, FIP1L1, ITK, PURA, ZNF398, TTC27, H4C15, KLF9, MBP, BZW2, CKAP5, UBE2T, PATJ, PHLPP1, SMC3, SMAGP, NEK1,
OPRD1, H4C9, APOL2, NUP210, SELENOI, ASPM, TXNDC12, SPATA13, ANLN, NUP155, PSG8, SETBP1, MRPL1, C1QBP, RASSF2, EIF4G2, NCS1, FXN, NAA15, RIMS4, ZWINT, PRKCH, ZXDB, NFATC3, URI1,
MRPL57, CEP135, IL12RB2, LAPTM4B, TERF2, DDTL, GRAMD2B, RNF7, IL38, DDT, CCL5, SMC2, ADGRF3, PUM3, DDX21, CCNDBP1, ERCC6L, UBAP2L, HSP90AA1, CFAP47, FBXO32, BCLAF1, GNE, GOLGA7, NOA1,
OSBPL10, GRAMD1C, NOC2L, H4C12, RPA3, ZNF644, DERL1, TEDC2, ETF1, PCBP2, BCOR, IPCEF1, TAP2, TRIM33, TUSC2, RIOK1, CCNE2, H2AZ1
